Organism: Homo sapiens
Source: Enrichr library RNAseq Automatic GEO Signatures Human
Set type: genes differentially expressed between conditions of a GEO RNA-seq study

Up-regulated or higher (250):
ABAT, ABCD3, ABHD17B, ABHD17C, AC127070.1, ACTG2, ADAMTS19, ADCY1, AGR2, AMOTL1, AMOTL2, ANLN, ANO1, ANP32B, ANXA1, ANXA3, ANXA5, ANXA6, AP000275.65, AP2A2, ARCN1, ARF4, ARHGAP42, ARPC3, AS3MT,
ASAP2, ATP5F1B, ATP6V1B1, ATP8B1, B3GALNT1, B3GNT5, BBOF1, BRINP2, C1D, C9orf152, CAAP1, CACNG4, CALM1, CALM2, CAPN5, CAST, CD177, CD24, CD81, CD9, CD99, CDR2, CEP20, CHPT1, CITED2,
CLIC4, CMAS, CMBL, COPZ1, CORO1C, CTB-63M22.1, CUTC, CXCL12, DAZAP2, DBNDD1, DCPH1, DDX10, DLAT, DSTN, EGR1, EID1, EIF1AX, EIF4E, ELP3, ERP29, ESF1, FKBP4, FOXC1, FUT4, GLCCI1,
GLUL, GNAI3, GNB1, GNB4, GNG10, GPR160, GPSM2, GTF2H2, GTPBP4, H3-3A, HES1, HEY2, HIF1A, HMGB1, HMGCLL1, HNRNPD, HNRNPF, HRAS, HTATSF1, IDH2, IER5, IGFBP2, ISOC1, JAK1, KAT2B,
KCNK5, KHDRBS1, KLF9, KLK12, KRAS, KRT13, KRT16, KRT18, KRT18P19, KRT8, LRRC10B, LRRC23, LSM14A, LYPD1, LYPLA1, LYRM1, MACC1, MAFB, MAOB, MAPKAP1, MAPRE1, MB21D2, MICU2, MOB4, MPPED2,
MRFAP1, MYC, MYL6, NDFIP1, NECAB1, NET1, NMD3, NR1D2, NRARP, NUCB2, OSBPL8, OSBPL9, PARD6B, PARL, PEBP1, PER3, PI4K2B, PIK3R1, PKIB, PLAAT3, PLK2, PLS1, PPIA, PPP1R10, PPP1R2,
PRDX6, PRMT6, PRRC1, PSPC1, PTMA, RAB1A, RAB6A, RAMP3, RDX, RET, RHOA, RHOBTB3, RHOV, RNF11, RP1-241P17.4, RP11-1275J23.3, RP11-371A22.1, RP11-77K12.1, RPL24P4, RRN3, RRP15, RSL1D1, RSL24D1, RTN4RL1, S100A13,
S100A14, S100A16, S100A6, SARS1, SAT1, SBDS, SDCBP, SELENBP1, SEPTIN7, SERBP1, SERPINA1, SET, SFXN2, SGK1, SIAH2, SKA2, SLC25A24, SLC25A43, SLC27A6, SLC39A8, SLC9A2, SMIM14, SMS, SNRPB2, SOCS2,
SPA17, SPDEF, SRSF1, SRSF2, SRSF3, ST6GALNAC2, STC1, STK39, STMN1, STMP1, SUMO2, SUMO3, SUSD2, TAGLN2, TBCA, TCEAL4, TDG, TENT5A, TFAP2C, TFF3, TLE4, TM7SF3, TMEM64, TMEM65, TMOD3,
TMTC1, TOMM6, TPD52L1, TPM1, TRAM1, TSEN15, TSFM, TSPAN13, TWF1, TXNDC11, UBL3, UGCG, VAV3, VXN, WWP1, XBP1, YWHAQ, YWHAZ, ZMYND11, ZNF14, ZNF16, ZNF41, ZNF627, ZNF703, ZNRF3

Down-regulated or lower (250):
ABCC3, ACADVL, ACAP3, ACIN1, ADAM17, ADGRF4, ADGRG6, AFG3L1P, AHSA2P, ANK3, ANKRD17, ANO9, AP000347.2, AP1G2, APBB2, APBB3, APOD, AREG, ATAT1, ATG16L2, ATP2B4, ATXN2L, BCL2, BMP1, BMS1P4,
BOC, BORCS7-ASMT, BPTF, BRD4, BRI3, BTN3A3, C14orf132, C14orf39, C6orf141, CA4, CBFA2T2, CCDC78, CCDC93, CCT6A2P, CDH24, CDK5RAP3, CEACAM5, CELF6, CEP250, CHD2, CHD5, CHD8, CHKB, CHTF18, CILP2,
CLCN7, CLK2, CLUHP3, COL12A1, COL5A1, CPT1B, CRAMP1, CREBBP, CSAD, D2HGDH, DCAF16, DDX12P, DDX55, DENND4B, DHX57, DLC1, DMXL2, DSP, DTX3, DYNC1H1, E4F1, ECHDC2, EDEM1, EIF5AL1, EME2,
EP300, EP400, EP400P1, ERV3-1, ETV5, FAM157A, FAM193B, FANCA, FCHSD1, FER1L4, FHL1, FLCN, FRAS1, GABARAPL1, GBF1, GDNF, GGA3, GOLGA3, GPNMB, GPRASP1, GRIPAP1, GTF3C1, GTPBP2, H4C16, HERC2,
HERC2P2, HMGXB3, HOOK2, HTT, HUWE1, IGF2R, IGSF1, ITGB1P1, ITGB5, ITGB6, KDM3B, KMT2A, KMT2B, KRT15, KRT81, LAMB1, LENG8, LIMD1, LRP1, MAMDC4, MAU2, MDM4, MED12, MED15, MEGF8,
MFGE8, MICALL2, MID1, MIR9-1HG, MKI67, MLXIP, MMP13, MRNIP, MROH1, MRTFB, MST1R, MT-ATP6, MT-CO2, MT-CYB, MT-ND1, MT-ND2, MT-ND3, MT-ND4, MT-ND4L, MT-ND5, MT-ND6, MTRFR, NEIL1, NFKBIZ, NKTR,
NLGN2, NOS3, NOTCH2, NOTCH3, NOXA1, NR2C2, NSUN5P1, NUP210, NUP214, OSBPL7, PABPC1L, PALM2AKAP2, PANX2, PASK, PCNT, PDPR, PHKG2, PIEZO1, PIGL, PILRB, PLCD4, PLEKHH1, PLEKHM1P1, PLOD1, PLXNA3,
PNKP, POLR2A, POM121, POMT2, PRKD2, PRKDC, PROSER3, PRRC2C, PTGIS, PTPRE, RBM33, RBM5, REEP2, RGS22, RHPN1, RP11-206L10.2, RP11-231C14.4, RP11-307A17.2, RP11-467H10.1, RP11-488L18.4, RP11-927P21.5, RP3-403A15.5, RPL37P6, RSKR, SCRN2,
SDHAP1, SERPINA3, SLC17A9, SLC1A1, SLC30A3, SMARCD3, SMG1P7, SNED1, SNX33, SPG7, SPN, SPTBN1, SPTBN2, SRRM2, STAG3L2, STAG3L5P, STK36, SUGP2, SULT1A2, SUPT6H, SUPT7L, SYNE2, TANC2, TEP1, THBS1,
TLN1, TMEM63A, TMEM80, TMEM91, TMEM94, TNIK, TOM1L2, TP53INP1, TP63, TPP1, TSPYL2, TTLL3, TUBB2BP1, UBR4, USP9X, VEGFA, WASH5P, WDR27, WDR90, YLPM1, ZC3H12A, ZFYVE26, ZMIZ2, ZNF692, ZZEF1

Set: Remodelling Enhancers Deprivation Re-Stimulation GSE132207 2
Study: GSE132207
